Gene set: K562 BMS-536924 10UM 24H
Species: Homo sapiens
Database: Enrichr library Sciplex Drug Perturbation Signatures 2025
Set type: genes differentially expressed after treatment with a drug or compound
Resource: https://jaspar.elixir.no/

Up-regulated or higher (498):
ABCC1, ABHD2, ABL1, ABO, ACSM3, ACTR2, ACTR3, ACYP2, ADAM17, ADAMTS3, AGAP1, AKAP9, ANKMY1, ANKRD17, ANKS6, ANO10, AP2S1, AP3B1, APLP2, APOE, APPBP2, APRT, APTX, ARHGAP15, ARHGAP24,
ARHGEF12, ARHGEF2, ARID1B, ARID2, ARID3A, ASAP1, ASH1L, ASH2L, ATAD2, ATAD2B, ATG7, ATM, ATP11B, ATP2B4, ATP5MC2, ATP6V0A2, ATXN7L1, AVL9, BABAM2, BBLN, BCL2L13, BCOR, BMP2K, BPTF, CALN1,
CAPZA1, CBFA2T3, CBL, CBR4, CCDC138, CD84, CDC42BPA, CDC42SE2, CDK17, CDK5RAP2, CELF1, CENPP, CEP135, CEP162, CEP192, CERT1, CFAP70, CHKA, CHPT1, CKAP5, CLASP2, CLTCL1, CMBL, CMC4, CMIP,
CNNM2, CNOT10, CNOT6, CNST, COG5, COLGALT2, CORO1C, COX4I1, COX7A2L, COX8A, CPE, CPQ, CR1L, CRPPA, CS, CSNK1A1, CSNK2B, CSTPP1, CTCFL, CTPS2, CTSD, CTTN, CUL5, CUX1, DCAF6,
DCAF7, DHRS3, DIP2A, DLGAP4, DNAH14, DNAH8, DNAJC1, DNAJC9, DOCK2, DOCK8, DOP1A, DPY19L3, DYNC2I1, DYRK1A, EIF2AK1, ELF2, ELOF1, ELP4, ENOSF1, ENSA, EPRS1, EPS15, ERMAP, ERP44, ESCO1,
EYA3, FAM193A, FANCL, FASTKD1, FBXL20, FBXO11, FBXO42, FBXW8, FCHSD2, FER, FLOT2, FOXK1, GAB3, GALNT11, GALNT15, GALNT5, GATA1, GDI2, GDNF, GFPT1, GLG1, GNS, GOLGA2, GOLM2, GOSR1,
GPATCH2L, GPATCH8, GPBP1L1, GPC5, GPC6, GPR137, GRIN2D, GSE1, GSTCD, GTF3C2, GULP1, H2BC15, HADHA, HAUS2, HCFC1, HECTD4, HEPH, HERC1, HERC4, HIBCH, HIC2, HIPK2, HM13, HMBS, HMGB1,
HP1BP3, HSF1, IKZF1, IL10RB, IL17RA, ILF3, INTS7, IST1, ITCH, ITGA2B, KANSL1, KAT2B, KDM1A, KEL, KIAA1191, KIF1B, KIF4A, KIF5B, KLHL20, KLHL22, KMT2A, KMT2E, KPNA6, KSR1, LAMP2,
LAPTM5, LGALS8, LIN54, LIN9, LMNA, LMO2, LMTK2, LNPK, LRBA, LRCH1, LRRTM4, MACF1, MANBA, MAP2K5, MAP3K5, MAPK8, MAPRE2, MARK2, MBNL2, MBTD1, MCAM, MDC1, MED13, MED13L, MED15,
METTL15, MICU1, MKI67, MND1, MORC2, MPV17, MRE11, MRTFB, MTHFD2L, MTHFR, MTMR9, MUSK, MYH10, MYO3B, NAV1, NBAS, NCKAP1, NCKAP1L, NCOA1, NCOA2, NCOA6, NCOA7, NDUFB5, NFAT5, NFATC2,
NFIA, NFYC, NIBAN1, NIPBL, NIPSNAP2, NKTR, NLRP1, NOP58, NOSTRIN, NPRL3, NR2C2, NSD2, NSD3, NSMCE2, NSUN6, NUCKS1, NUDT19, NUP98, ODF2, OGA, OLA1, P2RX1, PABPC1, PACS1, PAFAH1B2,
PARN, PAXIP1, PCCA, PCM1, PCNT, PDE8A, PDIA3, PDZD8, PFKP, PFN1, PHF14, PHF21A, PHYKPL, PI4KA, PIAS1, PIEZO1, PIP4K2A, PLA2G12A, PLCL1, PLD3, PLEC, PNISR, POGZ, POLH, PPIA,
PPM1B, PPM1E, PPP1R9B, PPP2R5C, PRKAR2B, PRKN, PRKRIP1, PRPF38B, PSMD4, PTH2R, PTK2B, PTP4A2, PUM1, QTMAN, R3HDM2, RAB1A, RAB2A, RAB3GAP2, RABL6, RAD18, RAD23B, RALY, RASGEF1B, RASSF1, RBM14-RBM4,
RBM39, RBM47, RDX, RESF1, RHBDD3, RHOBTB3, RIOK3, RIPOR3, RLF, RNF138, RNF24, RPL10A, RPL12, RPL13A, RPL14, RPL15, RPL3, RPL32, RPL34, RPL35, RPL37, RPL4, RPLP0, RPRD2, RPS14,
RPS2, RPS21, RRM1, RSF1, RSRP1, RTN3, RYBP, SACK1H, SAR1B, SCAF8, SCD, SCFD1, SCLT1, SDCCAG8, SEC24B, SEC31A, SEC62, SEL1L3, SETD5, SFTPA2, SGMS1, SIPA1L1, SKA2, SLC1A5, SLC25A13,
SLC35E3, SLC38A10, SLC39A9, SLC3A2, SLC4A2, SLCO2B1, SLMAP, SMARCC2, SMC4, SMG1, SMG6, SNRPD3, SNX13, SNX14, SNX29, SNX6, SNX9, SORBS1, SP3, SPAG9, SPCS3, SPIRE1, SPPL2B, SRBD1, SRGAP2,
SRSF4, SSBP1, SSH2, ST3GAL2, ST3GAL3, ST7L, ST8SIA6, STAT3, STAT5A, STING1, STK4, STRBP, STXBP5, SUGP1, SUMF1, SUMO2, TAF7, TANK, TASP1, TBC1D5, TBCD, TBCE, TBCK, TBL1X, TES,
TFR2, TFRC, TGOLN2, TLK1, TLN1, TMEM131, TMEM164, TMEM245, TMEM267, TMX1, TNFAIP8, TNRC18, TNRC6A, TOM1L2, TOP3B, TP53BP1, TPGS2, TPM3, TRAPPC9, TRIM28, TRIM44, TRIM56, TRRAP, TTC3, TXNIP,
UBE2D3, UBE2E3, UBE2H, UBE2M, UBE3A, UBE3C, UBE4B, UBN2, UBR1, UBR3, UBR4, UBXN2A, UBXN4, UEVLD, UQCRH, USP24, USP36, VCL, VPS53, VPS72, VWA8, WAC, WASF2, WDR45, WNK1,
WNT5B, WWOX, WWP2, XKR3, XPOT, XRRA1, YJU2B, ZBTB35, ZDHHC14, ZEB2, ZFAND6, ZFPM2, ZMIZ1, ZNF280B, ZNF292, ZNF518B, ZNF586, ZNF644, ZNF655, ZNF714, ZNF83, ZYG11B, ZZZ3

Down-regulated or lower (499):
SMC1A, HSP90B1, UBAC1, JPT1, PDCD11, MAVS, EP400, ATAD3A, FAM13A, HS2ST1, RBM19, SLC2A3, SLAIN2, VPS13D, ROCK2, HSP90AB1, ZCCHC7, VMP1, RPL28, ANK1, TNPO3, CALU, RPTOR, TRIM38, KRT8,
TESK2, FASN, NSD1, RPL18, EMC3, TBC1D4, MCM9, TRPS1, FKBP5, FNBP1, AREL1, FAM178B, KRT18, GTF2IRD1, SEMA4B, PUS7, RNASE3, RBBP6, GALNT2, CASS4, KCNK5, QRSL1, MRPS18A, SMARCC1, AP1G1,
TEX2, HSP90AA1, DNMT1, KDM4B, HEATR1, NASP, ZNF207, CAB39, MTHFD2, RBBP7, ATP2A2, SYNJ2, HECTD1, URM1, SCARB1, DRC8, FN1, FAM13B, MYO19, NRIP1, ITPR2, RPL22, RCSD1, MYH9, MBOAT7,
PSME4, PPP6R2, TGFBR1, TMOD3, RFC2, AFF4, RRAS2, MOB3B, MRTO4, NOC2L, KHDC4, SUPT16H, PRKD3, RAI14, WDPCP, CALR, BCL2L1, TENT2, MAN1A1, SQLE, ACTN4, PTPN7, RNF168, ZNF804B, AOPEP,
RAP1B, PHB1, EHBP1, GNG5, SPTA1, HOMER1, ASPM, EFTUD2, ARL15, KLHL24, TAF3, AK3, TPM4, GCLM, KIF13A, EP300, EIF4G1, ADGRB3, TRIP12, AIG1, ZNF277, ANAPC5, HS3ST3A1, SH2B3, RPN2,
FAF1, CDC37, FUT8, TASOR2, MTMR12, COP1, BLTP2, CHST11, TOP1, ADCY7, RBM6, TOP6BL, SREBF2, TET1, TIMP1, SRPK1, FBXL2, LIN28B, BTBD1, RNF216, FDPS, SLC38A1, GLYR1, GMPR, DNM2,
HNRNPF, CUL4B, DST, YARS1, TRMU, CCNI, DNAJC6, PSMD14, SIK3, HPCAL1, TXNL1, ARB2A, CD44, PRR16, PITPNM2, GPR107, ZNF215, STAU1, RAB11FIP1, SMCHD1, ECPAS, TMEM273, PRAME, NFATC3, FTL,
KIF2A, SSR1, JARID2, URB1, AHNAK, SYMPK, RO60, ATP1A4, STK38, JMJD1C, PPP2R1B, ACSS2, SUSD1, SACK1A, CLSPN, TMEM117, SETX, TOMM70, LIAS, RPS3, SSBP2, THRAP3, ZFYVE9, KYAT1, SLC20A1,
FOXK2, ABHD12, NCOA3, FBXO17, CARD11, RBFOX2, PBRM1, MRPS27, RABEP1, TRIM5, UCK2, ATP11A, ACLY, PIK3CB, WDFY2, CENPC, GMDS, DLGAP3, CFH, EPB41, SFMBT2, KIF21A, CCND3, CELF2, FBXO28,
TMEM209, TRNAU1AP, ADAMTS14, IMMP2L, MTDH, AGO2, MSN, ANO6, LARS1, PEAK1, SLC25A37, RUNX1, PRDX5, ALDH1A2, ABHD3, TIMM17A, GINM1, REEP3, ZC3H15, MAML2, CDKAL1, CCDC47, TPR, TRAPPC8, FHIT,
QRICH1, TSC22D2, RUNDC1, SMYD3, AGO3, CENPE, GBE1, GABRG3, IPO7, CHD7, ZHX3, MAP3K7, ANKRD28, ORC3, DIAPH1, MNAT1, SOS1, VARS1, CDC123, EIF2S3, KMT2C, MBNL1, KCNQ5, CTBP2, GATAD2A,
CRTC3, H2AZ2, CYTH3, PACSIN2, CCT4, TAF15, EGLN3, BIN3, NUCB1, RDH10, SBF2, NUP205, EPHB6, BACH2, EIF3H, POU2F1, SRMS, PPP2R2A, MPZL1, NOL4L, TTI1, TUBB, CEP350, RPLP2, DYNC1H1,
NMT1, LRP8, CHCHD3, LDHA, FNDC3B, CDIN1, DCUN1D4, SOX6, UVRAG, CSNK2A2, USP32, ARHGAP18, TPX2, RNF213, RPS6KA5, ARHGAP21, PMPCA, MEIS2, FBL, ZNF367, RPS5, PCDH9, RRP1B, BRAF, PPP2R5A,
CLIP2, SAMSN1, RABGAP1L, RAD51B, PPIP5K2, FAM117A, TOP2B, USP42, CTSC, TMEM116, NLK, DNAJC11, MSI2, CDC27, CNTNAP2, CWF19L2, TOX4, NCALD, AQR, THRB, HELZ, ESRRB, TNIK, PKM, NAP1L1,
GART, NPLOC4, TXNRD1, YES1, AFG2A, PTPRR, GPHN, AK1, ATP13A3, NAA25, CPEB1, PFDN2, GABPB1, ZNF496, XRCC4, UBR5, CENPF, SEMA3A, CEP85L, AKAP11, KIF2C, SENP6, MACC1, SCG3, HMGCR,
AAK1, DHDDS, RORA, CEP152, BAIAP2L1, MTCH2, PPIL2, FLNA, CEMIP2, PRKDC, CABIN1, ADSS2, NRDC, DDX56, NIPSNAP1, CMSS1, SLC16A1, CAPZA2, INPP4A, PCED1B, ETV6, FAF2, PDLIM5, CNKSR3, NOP56,
UBE2D2, RSRC1, GAPDH, EIF3A, NUP153, GPBP1, SORCS1, HMBOX1, SLC25A1, PSMD3, SORT1, TFF1, P4HB, KATNIP, INSIG1, COX5B, LCLAT1, MIER1, SZRD1, DSTYK, TAC4, SEPTIN6, ABCC5, HSPG2, IGF2BP2,
MARCHF3, WDR59, KLHDC4, RASSF3, SLC7A5, LDLR, ST6GAL1, KLHDC10, SCFD2, HMGCS1, BZW2, ZNRF2, GSK3B, DDX46, PARD3B, STON2, ZFAND3, CPEB4, PPP6R3, GAB2, CEPT1, ATL2, ZC3H4, EEF2, PTPRB,
CHD4, PHACTR4, LRP12, PRKCB, LAPTM4B, SCN9A, IARS1, CDK6, UBA6, SLC6A6, FANCA, SNU13, STAM2, GRAP2, GSPT1, IGF2BP3, MDN1, AAGAB, ASPH, TMCC1, PDE4A, FAM135A, ACBD6, ETFA, NR6A1,
TPI1, OSBPL3, SLC45A4, NCBP1, HSPD1, BCR, CEP85, ADD3, EIF1AX, MMAB, PRKCA, IQGAP1, SEPTIN9, EML4, GDA, NMU, TMEM87A, SCAI, LIMA1, ANKRD11, GLUL, KPNB1, FGF13, CERS6
